Organism: Homo sapiens
Source: Harmonizome dataset NIBR DRUG-seq U2OS MoA Box Gene Expression Profiles
Set type: drug perturbation
Association: gene-drug perturbation associations by differential expression of gene following drug perturbation
Measurement: gene expression by RNA-seq

Increased expression (13):
RPS16 MYL2 SPCS1 RPL18A ZNF90 GNAS NUP93 SHMT2 PPIC RPL28 MFGE8 ACTN4 PMEPA1

Decreased expression (30):
- JPT1 (Jupiter microtubule associated homolog 1)
- ANAPC11 (anaphase promoting complex subunit 11)
- UBA52 (ubiquitin A-52 residue ribosomal protein fusion product 1)
- NDUFB2 (NADH:ubiquinone oxidoreductase subunit B2)
- TOMM7 (translocase of outer mitochondrial membrane 7)
- GRK3 (G protein-coupled receptor kinase 3)
- ATP5F1E (ATP synthase F1 subunit epsilon)
- VPS33B (VPS33B late endosome and lysosome associated)
- MAGEB2 (MAGE family member B2)
- PGK1 (phosphoglycerate kinase 1)
- SUCLG1 (succinate-CoA ligase GDP/ADP-forming subunit alpha)
- RAB5IF (RAB5 interacting factor)
- TXNL4A (thioredoxin like 4A)
- MMADHC (metabolism of cobalamin associated D)
- TMEM98 (transmembrane protein 98)
- COX7C (cytochrome c oxidase subunit 7C)
- ANLN (anillin, actin binding protein)
- ATP5MG (ATP synthase membrane subunit g)
- RPS20 (ribosomal protein S20)
- STMN1 (stathmin 1)
- XRCC6 (X-ray repair cross complementing 6)
- PSMB2 (proteasome 20S subunit beta 2)
- ANGEL2 (angel homolog 2)
- NENF (neudesin neurotrophic factor)
- SRD5A1 (steroid 5 alpha-reductase 1)
- APEX1 (apurinic/apyrimidinic endodeoxyribonuclease 1)
- HDGFL3 (HDGF like 3)
- PSMG4 (proteasome assembly chaperone 4)
- RPSA (ribosomal protein SA)
- SPC24 (SPC24 component of NDC80 kinetochore complex)

Gene list: AD-59-IN33_10uM
Dose=10uM, 1-[1-(4-fluorophenyl)-2,5-dimethyl-1H-pyrrol-3-yl]-2-(pyrrolidin-1-yl)ethan-1-one, Ubiquitin C-terminal Hydrolase 14 (USP14) Inhibitors targeting USP14 (Novartis, 675434)
Link: https://pubchem.ncbi.nlm.nih.gov/compound/675434
